CRCGN017_MCF10A.WT.HP_24H:A24
Homo sapiens, Harmonizome dataset Carcinogenome Chemical Perturbation Carcinogenicity Signatures

ammonium-perfluorocaprylate 11.0 um perturbation at 24 h in MCF10A.WT.HP (Carcinogenome)

Set type: small molecule perturbation
Association: gene-small molecule perturbation associations by differential expression of gene following small molecule perturbation
Measurement: gene expression by L1000 assay

Increased expression (16):
- AGR2 (anterior gradient 2, protein disulphide isomerase family member)
- CNRIP1 (cannabinoid receptor interacting protein 1)
- OLFML2B (olfactomedin like 2B)
- ADRB2 (adrenoceptor beta 2)
- BCL7B (BAF chromatin remodeling complex subunit BCL7B)
- CCNF (cyclin F)
- PLS1 (plastin 1)
- TBC1D10C (TBC1 domain family member 10C)
- FIS1 (fission, mitochondrial 1)
- FZD7 (frizzled class receptor 7)
- BIRC2 (baculoviral IAP repeat containing 2)
- BUD31 (BUD31 spliceosome associated protein)
- CMPK1 (cytidine/uridine monophosphate kinase 1)
- EPHA3 (EPH receptor A3)
- DDX5 (DEAD-box helicase 5)
- YTHDF2 (YTH N6-methyladenosine RNA binding protein F2)

Decreased expression (30):
DNAJA3 HMG20B S100A8 KIF14 MAPK13 FKBP4 RNF167 UBE3C SGK1 MT2A DCK ARNT2 TRIB3 TENT4A RAI14 SUPV3L1 NT5DC3 NCSTN HS2ST1 UBE2Q1 NVL KNTC1 ASPM ABHD3 MFSD12
MT1X LRP2 RAD51AP1 HOXD1 CA2
